Set: RA (rheumatoid arthritis) C0003873 human GSE3592 sample 183
Species: Homo sapiens
Database: Enrichr library Disease Perturbations from GEO
Study: GSE3592
Set type: genes differentially expressed in disease samples or models against controls
Resource: http://www.ncbi.nlm.nih.gov/geo/

Up-regulated or higher (268):
ABCC9, ABT1, ACADL, ACTB, ACTR1A, AFF4, AGL, AGMAT, AGT, AHNAK, AHSA2P, AIFM2, AKR1B1, ALAS2, ALKBH1, AMFR, ANKS6, ANO6, APOC4, AQP1, ARHGDIB, ARHGEF12, ARL13B, ARMC8, ARPC5,
ATF5, ATM, AURKAP1, B4GALT1, BACE1, BAP1, BLK, BRMS1, BTBD2, CALM2, CAPNS1, CASD1, CBX2, CCDC163, CCM2, CCSER2, CD14, CD58, CDADC1, CDC42SE1, CFHR4, CFTR, CHD4, CHRD, CHTF18,
CKS1B, CNKSR3, CNP, CPA1, CPNE8, CPTP, CREG1, CSF3, CTA-221G9.4, CXCL6, CYB5B, DBR1, DCAF7, DHCR24, DHRS2, DIPK1A, DMAC1, DMP1, DNAJC10, DPYSL2, DSP, DUS3L, EFNB1, ELAVL2, ELMOD2,
EPC2, ESRP1, FBXL3, FBXW7, FCER1G, FLCN, FLJ33297, GALNT7, GAPDH, GAR1, GLIPR1, GLRX, GNMT, GSTZ1, H2AZ2, H2BC5, H4C11, HDHD3, HEATR5B, HERC5, HGF, HNRNPA0, HNRNPH2, HNRNPUL2, HSD17B1P1,
HSPA2, IBSP, IDI2, IFITM2, IFITM3, IFT172, IGHA2, ITGB2, ITPRID2, JTB, KBTBD7, KCNAB1, KCTD20, KIF20B, KLKB1, LCP1, LECT2, LILRB4, LMBRD1, LMF1, LOC285972, LOC340544, LOC388931, LOC728264, LOC728358,
LOC729082, LOC729564, LRCH4, LSM7, LTB, LYST, MARS2, MCC, MCM6, MDM4, MED17, MEGF6, METTL25B, MGAT2, MLIP, MRPS21, MSMO1, MTTP, MYD88, MYH14, NAAA, NAB1, NAE1, NAIP, NAPRT,
NET1, NKAIN1, NOTCH1, NPAT, NPY, NR2E1, NR3C1, NRBF2, NRBP1, OAZ1, OCA2, OGA, OGN, OSBPL9, OTULIN, PAICS, PDE3B, PECR, PELI2, PEX11B, PF4, PFKM, PGLS, PHYHD1, PIGR,
PKN2, PLA1A, PLAUR, PLCD4, PLRG1, POMT1, PPP2R3A, PRKCI, PRMT3, PRPF6, PRR13, PSD3, PSMD4, PSMD5, PSMG1, PTTG1IP, QRSL1, RAD54B, RARS1, REST, REX1BD, REXO4, RHBDD1, RIDA, RMDN2,
RNF14, RNFT2, ROBO2, RPL23AP7, RUBCNL, S100A4, S100A8, SAAL1, SANBR, SEC24A, SEMA4F, SEPTIN9, SFT2D2, SIRT5, SLC23A1, SLC25A30, SLC27A2, SLC30A10, SLC3A2, SLC6A6, SLC8A2, SMAD5, SMTNL1, SNRPF, SNX3,
SPON2, SPSB3, ST3GAL4, STAT4, STIMATE, STX8, SULT1A1, SULT1E1, SZT2, TAP2, TBC1D24, TBC1D5, TCAG7.1260, TGM1, THRAP3, TMEM106C, TMSB4X, TOX4, TPI1, TRAP1, TRIM52, TRMT1, TSG101, TTC21B, UFC1,
UNC5C, UQCRFS1, USP9X, VARS1, VIM, VPS33A, WSCD2, XAF1, XPO4, ZBED1, ZC3H7B, ZCCHC2, ZNF671, ZNF680, ZNF721, ZNHIT6, ZPR1, ZRANB2

Down-regulated or lower (332):
RPL19, PDHX, PIK3R1, COG6, LOC643232, EIF1B, MRC1, CRACD, FXYD2, SLC11A2, FCHSD1, LOC648771, MBTD1, RPS15A, CDK13, RPL8, CD163, AOX1, KRT10-AS1, MED10, DECR1, MITF, EHHADH, ZNF497, MYO18A,
C1RL, RPLP1, RPL13, LOC728658, GPR55, PSG6, ACAP1, FHIP1B, COTL1, RPA2, PRELP, RPL9, LOC730607, NQO1, TYRO3, EPB41L4A-AS1, PIGT, GEMIN6, RPL32, LOC285014, FBXL15, AKIRIN1, HM13, CCNB1, CTSB,
SGSM2, AK4P3, RBMX, TMEM41B, RPS11, PRDX3, NTPCR, ACTMAP, RPLP0, RRM2, TRAPPC11, RPL23, RWDD4, CDK6, CCN5, SRPRA, CHAC2, DNAJC15, MTURN, SGK1, ZC3H12D, RPL7, RPS3, TCF4, CRTC1,
TRMT9B, DUT, CERS4, RPS16, RPS20, CRABP2, UGDH, BAMBI, HBA2, ACP5, VAMP7, RPL36A, YIPF5, PCNX1, CXXC1, RPL36, HLA-DPA1, RPS29, SQOR, SMC5, POLR1C, EEF1A1, LOC728937, ZNF331, H2AZ1,
ABCC3, NDUFA6, GYS2, LAPTM4A, RPL11, GSTT1, RP5-1033B10.18, CPXM2, NR2C2, RPS18, USP37, MED20, TPT1, SERPINA4, GPR21, ACOX2, LOC653314, SKP2, RALGAPB, MMP1, CMAHP, PHF23, LCAT, RPS12, SCFD1,
ZNF124, SLC25A5, HCG_16001, MIOS, HBA1, EPO, LOC440991, ATXN7L1, NSMCE4A, CDC16, PLOD3, EIF4H, RABEPK, CHST11, TM4SF4, MAT2A, ARFIP1, HNRNPU, TREML1, KDELR1, CCDC137, ZNF525, GCKR, LOC646195, REPS2,
ITGB3, RPL27A, HCG_22804, TMEM45B, OGT, NDUFA5, RAD18, NOL12, RPL10, PRRG4, ZNF253, OS9, PAQR8, LOC439992, RPL35, CENPL, SOX13, CDV3, RPS27, FAM241A, ATP5MG, GRIPAP1, ATRAID, MYO1C, RPL27,
ANAPC2, RPS25, HSP90AB1, ARPC2, EIF3A, CYSTM1, LIN7C, TMEM71, LOC55908, PSMB7, PGGHG, DTL, PSD4, LAMTOR5, DGAT1, WBP2, AK2, SELENOP, RPS21, TRIM26, RPS9, SMARCC2, COX4I1, TGOLN2, DDX6,
STC2, MT1F, ATP5F1C, RPS6KC1, CPSF7, SCP2, ZFP91-CNTF, FNBP1, CCNG1, RPL26, UBA52, ZNF691, GALM, GNA11, CYP2J2, RAB11FIP4, SERP1, NRP2, EEF1D, RPS7, FXN, ZNF207, RPL13A, ELOA, LIMS1,
RPL18, ZNF175, LOC387753, FAU, CCL5, RNF181, LRATD2, LAMB2, LOC441073, DNAJA2, LOC729362, SEC14L1, RPS13, LZTS3, BMS1P1, PDAP1, MAPKAP1, TAF10, NABP2, SRP72, HNRNPH1, GFER, RPL10A, C1QC, RMI1,
NDUFB1, ARCN1, FLJ30064, MVK, DPH3, HBB, VTN, SNX1, LOC402057, RPL18A, C8B, SRFBP1, NR4A3, RPS10, ZNF718, RPS6, MFN1, HABP2, AIF1, PMS1, LOC653658, RHEB, GABARAP, TAF11, COX7B,
PPM1H, NAGS, RHOH, SLC13A5, NDN, TCL6, NDUFAF7, TRIM13, TSN, FBXL7, PILRA, KPNA6, AFF1, RPLP2, SYPL1, GOLGA1, FOXN3, SLC2A2, RBM25, MFN2, GNB5, AURKB, CEBPZ, RPL15, EVA1C,
NT5DC1, RPL29, RPS3A, HBBP1, CERK, SNORA64, SRGN, RPL31, TREML3P, FXYD6, TPP2, CASTOR3P, AKAP9, NUDCD3, EDN1, LOC345571, ITM2B, HOOK1, NT5C2, EPB41L2, RPL41P5, CD53, SLC25A47, RPL38, RPL37A,
TMEM69, ID3, RSU1, CD4, SLC30A7, GNE, GNL1
